imatinib DB00619 human GSE1922 sample 2520
Homo sapiens, Enrichr library Drug Perturbations from GEO

Study: GSE1922
Set type: genes differentially expressed after treatment with a drug or compound
Resource: http://www.ncbi.nlm.nih.gov/geo/

Up-regulated or higher (287):
RPS6KC1, ATP11B, CDKN1C, TRIM58, ANKRD13C-DT, PLA2G12A, PALM, CPOX, MAN2A2, AK1, GDE1, GALNT6, MYO18A, SH3BGRL, RHCE, PLEKHF2, LTBP3, H2AC25, GYPB, SS18L1, CYB5R1, SERPINI1, SLC4A1, PRR5, IQSEC1,
CTSB, HMBS, EPOR, UROS, GPNMB, CLCN3, KRCC1, CCR10, H2AC17, TESC, GYPC, MICALL2, SH3YL1, DDHD2, WASHC2C, TMEM14B, AQP1, VILL, MAN2B2, FRYL, FAM117A, CSPG5, XK, SLC10A3, SLC29A1,
ASAH1, COL18A1, DUSP1, ANK1, ZBED8, MOSPD1, RHD, DUSP21, GRN, TUBB1, PPT2, NPRL3, YPEL5, MYL4, SCP2, PRPSAP1, ABCG2, DAAM1, GAS2L1, NAPA, NCOA4, BTG2, CCDC22, SPTA1, KLF1,
INHA, KEL, BPGM, CPQ, IMPA2, UGCG, TST, CCDC92, RNF187, UCP2, NBAS, LONP2, JAK2, SP140L, HBZ, CERT1, SAP30L-AS1, ZNF273, ADD2, FECH, ICAM4, EPM2AIP1, HBBP1, PKLR, OBSL1,
SORD, PLD3, SLC25A21, SERHL, UBTF, PPP2R3C, CROCCP2, MID1IP1, HBD, DENND1B, TP53BP2, RGCC, RELN, TPP1, LMOD1, DECR2, ALDH1A1, ERMAP, EIF2AK1, SEPTIN5, STAM, ARHGAP12, GALNT10, OAT, PIEZO1,
ZFPM2, DGLUCY, SPG11, PIK3R1, NPL, FBXO3, SLC22A5, CDKN1B, PRSS8, LGALS3, RSRP1, PSAP, APOE, SIPA1, PISD, MPPE1, TMEM131L, GYPA, HBA1, HBQ1, PARVB, EPB42, SLC30A1, TRANK1, AMHR2,
PITX1, MXD4, ECH1, TBC1D2, CLIC3, ABHD5, SLC25A37, HBB, SLC7A8, TMOD1, ABCA8, ARHGAP45, HECTD4, CITED2, PIGZ, ABCA7, ST6GALNAC4, SH3GLB2, NINJ2, NNT, ABHD8, C11orf21, TFR2, DHTKD1, PRKAB1,
KANK2, MRC2, DMXL1, SLC30A10, CAT, TCF4, S100A4, OR2B6, TJP2, TMEM120B, KAT2B, FOXO3, NPC2, GLRX, FAM53B, SCPEP1, PIGQ, IL27RA, CHSY1, TMT1A, ZNF83, DMTN, OPTN, LXN, BSG,
ANO10, VAT1, EHBP1L1, SERPINF1, CHMP3, FKBPL, KCNN4, AHSP, KLF3, ALOX5, PPOX, ATG14, CHST2, CD58, RCOR3, CYP3A5, IQGAP2, TUBB6, KIAA0513, TPGS2, RASA4, AMMECR1, TNXA, KLF10, BTG1,
ZNF107, MGST3, NFE2, FRAT2, FRAT1, PCMTD2, NME4, DENND4A, CCND3, TMEM204, GLB1, NCOA1, CELSR2, NFE2L3, GYPE, EHD1, FAM21D, DHFR, LMO2, SLC22A4, PIR, ALAS2, CTSA, BLVRB, TNNI3,
YWHAH, CDC34, SLC39A8, PI4KAP2, HIC2, FAXDC2, SELENOP, TRIOBP, NARF, H2AC6, TAX1BP3, H2AC8, RBM38, FLOT2, FKBP1B, ALAD, RRAGC, PHYH, WDR7, HDHD3, CAST, TSC22D1, NEU1, DHRS1, GFI1B,
LBH, TENM1, SELENBP1, CYTH1, FEZ1, TSPAN32, LGR4, ANXA4, TAL1, PARP12, CSTB, CTSD

Down-regulated or lower (313):
ACLY, ACSL4, ACTR6, AHSA1, AKAP11, ALDH1A2, ALG8, AMIGO2, ANKRD55, ARG2, ARHGAP22, ARHGDIB, ARL4A, ASNS, ATF3, ATG101, ATP2A3, ATR, BAMBI, BCAT1, BHLHE40, BID, BUD23, BZW1, CALB1,
CAP1, CAVIN2, CBFB, CCDC86, CCNB1, CCND2, CD24, CD33, CD3D, CD53, CD69, CDC20, CEBPB, CEBPG, CEP55, CFAP298, CFH, CFHR1, CHAC1, CISH, CKS2, CLIC1, CMTM6, COTL1, CTH,
CTSC, CTSH, CUTC, CXCL2, CXCL3, CXCL8, CYCS, CYP51A1, DAB2, DAPK1, DDIT4, DDX10, DDX18, DDX21, DHCR7, DLEU2, DNAJC10, DNAJC12, DNMT3B, DPAGT1, DUSP5, EBNA1BP2, ECM1, EDEM1, EGFL7,
EGLN3, EGR1, EMG1, ENO1, EPB41L2, ERAL1, ESYT1, ETV4, ETV5, FABP5, FAM216A, FAM3C, FCGR2A, FDFT1, FDX1, FDXR, FKBP4, FN1, FNBP1, FNDC3B, FOSL1, GABBR2, GABRE, GATA2, GBE1,
GCH1, GCLM, GCSHP5, GFPT1, GMFG, GNL3, GOT1, H3-3B, HES1, HHEX, HK2, HMGCR, HMGCS1, HNRNPA3, HNRNPAB, HOMER1, HSP90B1, HSPA13, HSPA14, HSPA5, HSPA9, IARS1, ID1, ID3, IDH3A,
IDI1, IER2, IER3, IFITM1, IFITM2, IFT57, IGF1, IGFBP4, IL10RA, IMP4, IMPA1, INHBE, INPP1, IQGAP1, ITGA5, ITM2A, ITPR1, JPT1, KCNK5, KIF11, KIF14, KPNA2, KRT10, KRT18, LAPTM4B,
LCP2, LIMA1, LONP1, LRP12, LRP8, LRRC8B, LRRC8D, LSG1, LY6E, LYN, LZTFL1, MAFF, MAK16, MANF, MARS1, MCCC2, MCL1, MEF2C, MIF, MIR21, MLLT11, MRTO4, MSMO1, MSN, MTHFD2,
MYB, MYC, NAA15, NARS2, NDUFAF4, NFE2L2, NHP2, NIBAN1, NME1, NOC3L, NOLC1, NOS3, NQO1, NQO2, NUDT3, OPA1, PA2G4, PBK, PDCD5, PDE4DIP, PELI1, PFAS, PHACTR1, PHACTR2, PHLDA2,
PIM1, PKM, PLAU, PLCL1, PLXNA1, PMAIP1, PMM2, PMP22, POLR3E, POLR3G, PPID, PPP1R26, PRF1, PRKCB, PRMT1, PRMT5, PRR16, PSAT1, PSMD13, PSRC1, PTPN7, PUM3, QTRT2, RAB11FIP1, RAB27A,
RAB8B, RAP1B, RBM28, RHOB, RHOH, RIOX2, RPL39L, RPP40, RRAS2, RUVBL1, RUVBL2, S100A11, SACS, SAMSN1, SCD, SCG3, SDF2L1, SEL1L3, SERPINB9, SH2B3, SHMT2, SLC20A1, SLC25A32, SLC26A2, SLC2A14,
SLC2A3, SLC35F2, SLC38A1, SLC38A2, SLC39A14, SLC7A11, SLC7A5, SLCO4C1, SMAGP, SMYD3, SOCS2, SPC25, SPTSSA, SRGN, SRM, STARD8, STIP1, TFAM, TFB2M, TGIF1, THAP9-AS1, TIMM10, TIMM13, TIMP1, TM6SF1,
TMED2, TMED5, TMEFF1, TMEM158, TMEM177, TMEM185B, TMEM33, TMSB10, TMSB4X, TNFAIP8, TNFRSF10B, TNFRSF12A, TNFRSF1A, TNPO1, TPM4, TRIB3, TRPV2, TSR1, TUBB2B, TXNRD1, UAP1, UBE2N, UBE2S, UCK2, UTP11,
VASP, VIM, WARS1, WDR3, WT1, XBP1, YARS1, YES1, ZMPSTE24, ZNF175, ZNF593, ZNRD2, ZYX
